Organism: Homo sapiens
Source: Enrichr library LINCS L1000 CRISPR KO Consensus Sigs
Set type: genes differentially expressed after knockdown, knockout, mutation or overexpression of the named gene
Resource: https://maayanlab.cloud/sigcom-lincs/#/Download

Up-regulated or higher (247):
ACAN, ACAT1, ACAT2, ACD, ADGRF5, ADIRF, ADK, ADRB2, ADSL, AEBP1, AKAP8L, ALG5, ALOX15B, AMZ2, AP1S1, ARG2, ARHGAP29, ARHGDIB, ASNS, ASPN, ATF3, ATP5F1E, ATP5MG, BAX, BEX3,
BGN, BTG3, C1QTNF3, C2, C3, C4BPA, CASP4, CAVIN3, CCL20, CCL21, CCN1, CCN2, CCNB2, CD320, CD99, CDC42, CEMIP, CEP57, CFB, CFI, CHAC1, CHI3L1, CLDN5, CLEC2B, CLIC1,
CNIH4, COL10A1, COL11A1, COMMD8, COMP, CPB2, CST1, CXCL14, CYP4B1, DCXR, DDOST, DEPP1, DHCR24, DHCR7, DHRS2, DLST, DLX2, DMAC2L, DMBT1, DNAJC12, DNAJC15, EFCAB11, EFNA1, EMP2, ERGIC3,
ERVMER34-1, FABP1, FAP, FDPS, FEZ1, FOLR1, FST, GALNT6, GCHFR, GGCT, GGH, GMFG, GNAS, GPNMB, GPRC5A, GPX7, GTF3A, GUK1, HINT1, HIRA, HMGCS1, HNRNPA0, HOXC10, HOXC6, HOXD1,
HPRT1, HRH1, HSPA1A, HTRA1, ICAM2, ID1, ID3, IDI1, IFI27, IFI44, IFI6, IFIT1, IFITM3, IGFBP2, INHBA, ISG15, KIAA0040, KIF20A, KRT18, LAGE3, LGALS1, LGALS3, LMO2, LPL, LSM5,
MAOB, MCTS1, MED28, METTL5, MGP, MMP11, MPC1, MPG, MRPL40, MRPL57, MSLN, MSMO1, MT1E, MT1F, MT1G, MT1H, MT1HL1, MT1M, MT1X, MT2A, MXRA5, MZT2A, NAA10, NAT1, NDUFA9,
NDUFB1, NNMT, NOSIP, NVL, ODC1, ORMDL2, PCOLCE, PCSK6, PDGFC, PFDN4, PFDN5, PIN1, PLAAT3, PLS3, PMM2, POLR1D, POLR3K, PPP2R3C, PRDX2, PSMA6, PSMA7, PSME1, PTK2, PWP1, RAB4A,
RAPGEF5, RBX1, REEP5, RELB, RGCC, RGS16, RGS2, RNPS1, RPA3, RPP38, RPP40, RPS27L, RPS6KA2, RWDD1, RXYLT1, S100A10, SC5D, SDF2L1, SERPINA1, SERPINF1, SERPING1, SEZ6L2, SF3A2, SFTPD, SH3BGRL3,
SHMT2, SLC12A2, SLC1A1, SLC20A1, SLC34A2, SLC39A8, SLCO3A1, SMYD2, SNRPG, SP110, SPHK1, SPR, SPRED2, SPRY4, SQLE, SSR4, STK17A, SYBU, SYNGR2, TAGLN, TCEAL9, TGFBI, THBS2, THYN1, TIMM8B,
TIMP1, TIMP3, TM4SF1, TMED10, TMEM14B, TMEM204, TMSB15A, TNFRSF12A, TRIB3, TXNDC9, UBR7, UFD1, UQCR11, UQCRQ, UTP14A, VAMP8, VDR, YTHDF1, ZBTB16, ZNF22, ZNF652, ZW10

Down-regulated or lower (247):
ACADVL, ACKR3, ACO2, ACSF2, ACTA1, ACTC1, ADAM10, ADAM28, ADCY2, ADM, AGTR1, AHCYL1, AKR1B10, AKR1C3, ALDH1A1, ALDH2, ANK2, ANO1, ANXA3, ARHGEF12, ARHGEF9, ATAD2B, ATP1A2, ATP1B3, ATP2A2,
BASP1, BBX, BEX1, BHLHE41, BTBD3, CA2, CALML3, CAP2, CAPN3, CCDC68, CCKBR, CD38, CDH1, CELSR2, CLCA2, CLCN3, CLIC3, CLIP1, COL15A1, COL1A2, COL4A3, COL4A5, COL5A1, COLEC12, CREB3L1,
CRIM1, CRISP3, CRTAP, CXCL5, CXCL9, CYP1B1, DAPK1, DHDDS, DLK1, DMD, DMPK, DMXL2, DNAJB6, DSP, DST, DTX4, EFHD1, EHBP1, EIF1AY, EIF4G3, ELANE, ENO2, ENPP2, EREG, ERLIN2,
FAM120A, FBXL5, FCGBP, FGFR3, FGL2, FGR, FHOD3, FMO1, FOXN3, FXYD3, GABRP, GALNT7, GAPDH, GBE1, GBP1, GJA1, GNAQ, GOLGA4, GOLM1, GPM6B, GREB1, GSAP, GSDMB, HBD, HDAC4,
HIBCH, HMGCS2, HNMT, HNRNPA3, HPGD, IGFBP4, IL1RN, INSL4, ITSN1, KANK1, KDM5D, KIF1B, KLF4, KLHL41, KRT13, KRT15, KRT16, KRT23, KRT6A, KYNU, LDB3, LGALS3BP, LGR4, LTBP1, LTF,
LY6D, MACF1, MAP7, MARCKS, MEIS2, MID1, MITF, MLPH, MMP12, MSMB, MTCL1, MUC5AC, MUC5B, MXI1, MYB, MYBL1, MYBPC1, MYOF, MYRF, NANOG, NBPF10, NCOA1, NCOR1, NID2, NOVA1,
NPAS2, NPR3, NRCAM, NTS, OLFM4, OPHN1, PBX1, PCNA, PCNX4, PCYOX1, PDE8B, PDZRN3, PEG3, PEX6, PFKFB3, PFKL, PFKP, PHACTR2, PIK3CB, PIK3R1, PIP5K1B, PIR, PLAGL1, PLBD1, PLCB4,
PLOD2, PLPP3, PLS1, PNISR, PNMA1, PPBP, PPP3CB, PRKAR2B, PRTN3, PSIP1, PYGB, RARRES1, RBM47, REV3L, RPS4Y1, RRBP1, RTN3, S100A12, S100A7, S100P, SCD5, SELENOP, SEMA6A, SERPINB2, SERPINB3,
SERPINB4, SFRP1, SIK1, SLC16A1, SLC4A4, SLC4A7, SLC7A7, SMARCA2, SPRR1A, SPRR1B, SPRR3, SPTBN1, SRC, SRPK2, STON1, SULT1C2, TARBP1, TCAF1, TCN1, TFF1, TIA1, TM4SF20, TNFAIP2, TNPO1, TPD52,
TPD52L1, TRPC1, TTN, TUBB2A, TXNIP, TYMS, UPK1B, VEGFA, VLDLR, VNN1, VPS13B, WDFY3, WEE1, WNT5A, WSB1, ZBTB38, ZEB2, ZFAND5, ZMYM4, ZNF106, ZNF423, ZNF518A

Gene list: GK2
